hydrocotarnine-1772
Homo sapiens, Harmonizome dataset CMAP Signatures of Differentially Expressed Genes for Small Molecules

Set type: small molecule perturbation
Association: gene-small molecule associations by differential expression of gene following small molecule perturbation
Measurement: gene expression by microarray

Increased expression (99):
- APOC1 (apolipoprotein C1)
- GTPBP1 (GTP binding protein 1)
- BICD1 (BICD cargo adaptor 1)
- ACOX3 (acyl-CoA oxidase 3, pristanoyl)
- DIP2C (DIP2 acetate--CoA ligase C (putative))
- MOB3B (MOB kinase activator 3B)
- FAM174C (family with sequence similarity 174 member C)
- NIPAL2 (NIPA like domain containing 2)
- SEC31B (SEC31 homolog B, COPII component)
- STAB1 (stabilin 1)
- HAAO (3-hydroxyanthranilate 3,4-dioxygenase)
- FAAP100 (FA core complex associated protein 100)
- SLC11A1 (solute carrier family 11 member 1)
- APOM (apolipoprotein M)
- S100A12 (S100 calcium binding protein A12)
- RPS11 (ribosomal protein S11)
- NDN (necdin, MAGE family member)
- MUM1
- GADD45GIP1 (GADD45G interacting protein 1)
- ZBTB20 (zinc finger and BTB domain containing 20)
- TFCP2L1 (transcription factor CP2 like 1)
- IFITM3 (interferon induced transmembrane protein 3)
- OGDH (oxoglutarate dehydrogenase)
- RPL14 (ribosomal protein L14)
- CPNE1 (copine 1)
- SPG7 (SPG7 matrix AAA peptidase subunit, paraplegin)
- PRRC2A (proline rich coiled-coil 2A)
- TNFRSF8 (TNF receptor superfamily member 8)
- SUV39H1 (SUV39H1 histone lysine methyltransferase)
- GLRA2 (glycine receptor alpha 2)
- POLR2A (RNA polymerase II subunit A)
- CBX6 (chromobox 6)
- GEMIN4 (gem nuclear organelle associated protein 4)
- ASB13 (ankyrin repeat and SOCS box containing 13)
- MMACHC (metabolism of cobalamin associated C)
- S100A9 (S100 calcium binding protein A9)
- YIPF2 (Yip1 domain family member 2)
- PTGDS (prostaglandin D2 synthase)
- MAN1C1 (mannosidase alpha class 1C member 1)
- OR1D2 (olfactory receptor family 1 subfamily D member 2)
- CORT (cortistatin)
- HLA-DOA (major histocompatibility complex, class II, DO alpha)
- CARD9 (caspase recruitment domain family member 9)
- SLC37A4 (solute carrier family 37 member 4)
- WIPF2 (WAS/WASL interacting protein family member 2)
- URB1 (URB1 ribosome biogenesis factor)
- CACNG4 (calcium voltage-gated channel auxiliary subunit gamma 4)
- SUGP1 (SURP and G-patch domain containing 1)
- MMP1 (matrix metallopeptidase 1)
- CSNK1D (casein kinase 1 delta)
- NFKBIB (NFKB inhibitor beta)
- SMARCA4 (SWI/SNF related BAF chromatin remodeling complex subunit ATPase 4)
- NOP16 (NOP16 nucleolar protein)
- HDGF (heparin binding growth factor)
- TPT1 (tumor protein, translationally-controlled 1)
- B4GALT1 (beta-1,4-galactosyltransferase 1)
- SYNGR1 (synaptogyrin 1)
- GALR3 (galanin receptor 3)
- RAB11B (RAB11B, member RAS oncogene family)
- CA7 (carbonic anhydrase 7)
- ARHGAP33 (Rho GTPase activating protein 33)
- ARHGAP4 (Rho GTPase activating protein 4)
- ZKSCAN5 (zinc finger with KRAB and SCAN domains 5)
- ZNF142 (zinc finger protein 142)
- SF3A2 (splicing factor 3a subunit 2)
- MPZL1 (myelin protein zero like 1)
- SRSF7 (serine and arginine rich splicing factor 7)
- RPL38 (ribosomal protein L38)
- SENP5 (SUMO specific peptidase 5)
- PON2 (paraoxonase 2)
- TRMT61A (tRNA methyltransferase 61A)
- FPR1 (formyl peptide receptor 1)
- HP (haptoglobin)
- S100A8 (S100 calcium binding protein A8)
- ACTN2 (actinin alpha 2)
- RECQL4 (RecQ like helicase 4)
- TRMU (tRNA mitochondrial 2-thiouridylase)
- CDHR2 (cadherin related family member 2)
- GDPD5 (glycerophosphodiester phosphodiesterase domain containing 5)
- DLGAP4 (DLG associated protein 4)
- FBXL18 (F-box and leucine rich repeat protein 18)
- PPP6R2 (protein phosphatase 6 regulatory subunit 2)
- BCL11A (BCL11 transcription factor A)
- TDRD3 (tudor domain containing 3)
- TRAPPC12 (trafficking protein particle complex subunit 12)
- TBC1D22A (TBC1 domain family member 22A)
- PHLDA3 (pleckstrin homology like domain family A member 3)
- NUP62 (nucleoporin 62)
- GRM1 (glutamate metabotropic receptor 1)
- RAMP3 (receptor activity modifying protein 3)
- GCDH (glutaryl-CoA dehydrogenase)
- RPL27A (ribosomal protein L27a)
- PBX2 (PBX homeobox 2)
- CCNF (cyclin F)
- ATXN7L3B (ataxin 7 like 3B)
- TESK1 (testis associated actin remodelling kinase 1)
- MYO9B (myosin IXB)
- GSTM5 (glutathione S-transferase mu 5)
- NEFH (neurofilament heavy chain)

Decreased expression (99):
ZNF426, FBXO34, SLCO4A1, AP1G2, CDK9, TMEM135, ARID4A, MED17, TMEM156, MAPKAP1, MAVS, LSP1, CD300C, PSAT1, WDR37, RAB11FIP1, RBM47, MON1B, OSGEPL1, RFX7, B3GNT2, NAT9, CLDND1, ANXA1, HOPX,
C3AR1, KATNBL1, TMEM14A, VIM, RGS13, TREM1, CAPG, SHOC2, SLC25A46, TMEM230, GBE1, SLC25A28, XYLT1, GIT2, NIT1, RUFY2, MPDU1, GSTM3, PCTP, TBL1XR1, UPF2, LACTB2, TMEM45A, CENPM, KCTD9,
SPON2, ATG7, DCTN4, SLC35A5, TOM1L1, H2BC6, P2RX7, INSIG1, MAP7D1, CORO1C, NUDT13, APPL1, RNF122, C3, F3, EIF2S3, TPBG, RCOR3, NARF, SPC25, GPI, MINDY1, INSIG2, AKIP1, CD82,
DNAJC3, NEAT1, RRAGA, AIDA, SLC25A40, CCNA1, PLCD1, TUBA1A, CDC73, MBD5, BCL2A1, ERMP1, ADGRE2, GOLGA8B, BCL10, CD9, TCTN2, P4HA1, ENO2, DNAJC7, ADM, ACVR1, ALDOC, SNRNP25
